# Fusidic acid_SK-MEL-2

Organism: Homo sapiens
Source: Harmonizome dataset Tahoe Therapeutics Tahoe 100M Perturbation Atlas
Set type: drug perturbation
Association: gene-drug perturbation associations by differential expression of gene following drug perturbation
Measurement: gene expression by RNA-seq

Fusidic acid perturbation in SK-MEL-2 cell line (Tahoe Therapeutics)

Increased expression (100):
DST, GBE1, AKAP12, HNRNPA2B1, FMNL2, IGF2BP2, SERPINA3, FNDC3B, CENPF, HSP90AB1, PKM, TPM3, FMN1, PPFIBP1, PRELID2, HIVEP2, PTPN12, SIPA1L1, ASPH, MSN, MDGA2, SPTBN1, DCBLD2, MSI2, AKT3,
MACF1, DDX5, MYH9, RAPGEF6, GOLGB1, CFAP20DC, AFDN, AMOTL1, SRRM2, YWHAG, SYNE2, HDAC4, NFE2L1, ABTB2, EPB41L2, RAD51B, HNRNPA1, NOTCH2, IVNS1ABP, LINGO2, DIP2C, NAV2, SPAG9, ASCC3, ATXN1,
SON, EZR, HDAC9, HNRNPU, LPP, AKAP13, ACTN1, SMG1, VEGFA, EIF2AK2, DNAJB6, SFPQ, PTK2, EP300, PRKAR1A, EIF4G1, MAP4K4, OSBPL10, PITPNC1, NAV1, MAML3, CD109, SERPINE1, OGT, RERE,
FN1, HUWE1, BNIP3L, IGFBP3, ARID1B, MCL1, FHIT, CLIP4, RNF213, ZMIZ1, LRRFIP1, MAP4, SEPTIN9, SET, SMAD3, HSPA8, MEF2A, KTN1, ENO1, USP34, BHLHE40, CHD1, MED13, IQGAP3, SVIL

Decreased expression (100):
- VIM (vimentin)
- GAPDH (glyceraldehyde-3-phosphate dehydrogenase)
- HSPA5 (heat shock protein family A (Hsp70) member 5)
- FTL (ferritin light chain)
- RPLP1 (ribosomal protein lateral stalk subunit P1)
- LSAMP (limbic system associated membrane protein)
- EIF1 (eukaryotic translation initiation factor 1)
- PTMA (prothymosin alpha)
- MT2A (metallothionein 2A)
- RPS6 (ribosomal protein S6)
- ACTG1 (actin gamma 1)
- SQSTM1 (sequestosome 1)
- RPL35A (ribosomal protein L35a)
- HSP90B1 (heat shock protein 90 beta family member 1)
- CCND1 (cyclin D1)
- RPS24 (ribosomal protein S24)
- TPT1 (tumor protein, translationally-controlled 1)
- IMMP2L (inner mitochondrial membrane peptidase subunit 2)
- VDAC1 (voltage dependent anion channel 1)
- RPS23 (ribosomal protein S23)
- TMSB10 (thymosin beta 10)
- PGK1 (phosphoglycerate kinase 1)
- RPL32 (ribosomal protein L32)
- RPLP2 (ribosomal protein lateral stalk subunit P2)
- PPFIA1 (PPFI scaffold protein A1)
- RPL38 (ribosomal protein L38)
- RPS8 (ribosomal protein S8)
- RPS29 (ribosomal protein S29)
- RPL31 (ribosomal protein L31)
- RPS13 (ribosomal protein S13)
- RPL34 (ribosomal protein L34)
- RPL23 (ribosomal protein L23)
- ST13 (ST13 Hsp70 interacting protein)
- RPL11 (ribosomal protein L11)
- NLGN1 (neuroligin 1)
- PABPC1 (poly(A) binding protein cytoplasmic 1)
- ICAM1 (intercellular adhesion molecule 1)
- RAB7A (RAB7A, member RAS oncogene family)
- RPS3 (ribosomal protein S3)
- RPS16 (ribosomal protein S16)
- RPL36A (ribosomal protein L36a)
- GOLGA4 (golgin A4)
- RPS14 (ribosomal protein S14)
- S100A9 (S100 calcium binding protein A9)
- LOC112694756 (uncharaterized LOC112694756)
- RPL5 (ribosomal protein L5)
- RPS25 (ribosomal protein S25)
- TM4SF1 (transmembrane 4 L six family member 1)
- RPS21 (ribosomal protein S21)
- PMEL (premelanosome protein)
- RPL19 (ribosomal protein L19)
- IER3 (immediate early response 3)
- KPNB1 (karyopherin subunit beta 1)
- CHCHD2 (coiled-coil-helix-coiled-coil-helix domain containing 2)
- TAX1BP1 (Tax1 binding protein 1)
- SLC25A36 (solute carrier family 25 member 36)
- RPS15 (ribosomal protein S15)
- RPS27A (ribosomal protein S27a)
- RPL28 (ribosomal protein L28)
- SPARC (secreted protein acidic and cysteine rich)
- RPLP0 (ribosomal protein lateral stalk subunit P0)
- PRAME (PRAME nuclear receptor transcriptional regulator)
- CXCL8 (C-X-C motif chemokine ligand 8)
- YWHAB (tyrosine 3-monooxygenase/tryptophan 5-monooxygenase activation protein beta)
- GNAS (GNAS complex locus)
- ZMYND8 (zinc finger MYND-type containing 8)
- RPL27 (ribosomal protein L27)
- RPL12 (ribosomal protein L12)
- RPS19 (ribosomal protein S19)
- HLA-B (major histocompatibility complex, class I, B)
- RPS5 (ribosomal protein S5)
- UBC (ubiquitin C)
- S100A10 (S100 calcium binding protein A10)
- TFPI2 (tissue factor pathway inhibitor 2)
- CALU (calumenin)
- SERPINE2 (serpin family E member 2)
- SLC25A5 (solute carrier family 25 member 5)
- RACK1 (receptor for activated C kinase 1)
- ANKRD1 (ankyrin repeat domain 1)
- RPS20 (ribosomal protein S20)
- ARPC2 (actin related protein 2/3 complex subunit 2)
- RPL36 (ribosomal protein L36)
- B2M (beta-2-microglobulin)
- RPL8 (ribosomal protein L8)
- CTSD (cathepsin D)
- RPL7A (ribosomal protein L7a)
- RPS11 (ribosomal protein S11)
- IFI6 (interferon alpha inducible protein 6)
- RPL15 (ribosomal protein L15)
- CA8 (carbonic anhydrase 8 (inactive))
- LITAF (lipopolysaccharide induced TNF factor)
- GSTO1 (glutathione S-transferase omega 1)
- RPL9 (ribosomal protein L9)
- RHOBTB3 (Rho related BTB domain containing 3)
- GNB4 (G protein subunit beta 4)
- RPL30 (ribosomal protein L30)
- RBMS3 (RNA binding motif single stranded interacting protein 3)
- NDRG1 (N-myc downstream regulated 1)
- WDR45B (WD repeat domain 45B)
- MAP1LC3B (microtubule associated protein 1 light chain 3 beta)
